Organism: Homo sapiens
Source: Enrichr library LINCS L1000 Chem Pert
Set type: genes differentially expressed after treatment with a drug or compound
Resource: https://clue.io/

Up-regulated or higher (40):
- ACKR1 (atypical chemokine receptor 1 (Duffy blood group))
- AFF1 (ALF transcription elongation factor 1)
- CLCNKB (chloride voltage-gated channel Kb)
- COCH (cochlin)
- COPS7B (COP9 signalosome subunit 7B)
- COPZ1 (coat protein complex I subunit zeta 1)
- DDX31 (DEAD-box helicase 31)
- DLEC1 (DLEC1 cilia and flagella associated protein)
- ERG28 (ergosterol biosynthesis 28 homolog)
- FERMT2 (FERM domain containing kindlin 2)
- GSAP (gamma-secretase activating protein)
- HTR2C (5-hydroxytryptamine receptor 2C)
- HTR3A (5-hydroxytryptamine receptor 3A)
- IL15 (interleukin 15)
- ITGBL1 (integrin subunit beta like 1)
- KDM4A (lysine demethylase 4A)
- MAP2K2 (mitogen-activated protein kinase kinase 2)
- MEIS3P1 (Meis homeobox 3 pseudogene 1)
- MTMR7 (myotubularin related protein 7)
- NBR1 (NBR1 autophagy cargo receptor)
- NCR3 (natural cytotoxicity triggering receptor 3)
- NEMP1 (nuclear envelope integral membrane protein 1)
- NOX4 (NADPH oxidase 4)
- NPR2 (natriuretic peptide receptor 2)
- NPY (neuropeptide Y)
- NRXN2 (neurexin 2)
- OCEL1 (occludin/ELL domain containing 1)
- OGFRL1 (opioid growth factor receptor like 1)
- OR1D2 (olfactory receptor family 1 subfamily D member 2)
- PATJ (PATJ crumbs cell polarity complex component)
- PIP (prolactin induced protein)
- PIP4K2A (phosphatidylinositol-5-phosphate 4-kinase type 2 alpha)
- PPFIBP2 (PPFIB scaffold protein 2)
- PPIA (peptidylprolyl isomerase A)
- PPP2R5D (protein phosphatase 2 regulatory subunit B'delta)
- PRKX (protein kinase cAMP-dependent X-linked catalytic subunit)
- SLC29A1 (solute carrier family 29 member 1 (Augustine blood group))
- TAPBPL (TAP binding protein like)
- TLE6 (TLE family member 6, subcortical maternal complex member)
- ZWILCH (zwilch kinetochore protein)

Down-regulated or lower (24):
AMT, DCAF6, AMZ2, ACO2, HADHA, CHRNG, SKIC2, FBXO11, ANKRA2, FAM13A, TP53, CROCC, ASH1L, ASAP3, HLTF, BTC, NUP93, DDX19A, HEBP1, HLF, CEBPE, TMEM258, C9, BTBD7

Gene list: CPC012 MCF7 24H-km 04501-10.0
